# GRB10

Organism: Homo sapiens
Source: CM4AI KOLF21J CRISPRi Gene Perturbation Atlas, Harmonizome

Up-regulated genes (273):
SERP1, NTRK1, PRR4, KCNQ2, TIMD4, CSF1, C3orf80, TBX21, DGCR6, PIP4K2A, GARIN1A, EPHX3, ZNF98, GLYAT, GPX6, HMGCS2, PROP1, MAP7D1, HELT, ABCB11, GPX5, MYEOV, MED9, GRAP, DMRT2,
FADS6, PIP4P2, TULP3, AOC3, DUSP8, RAB44, TMEM41A, HAVCR1, TIPE3, CRIP1, ABHD16B, PDIA6, BCAS4, CPLX3, COL22A1, DAPP1, WNT7B, MED17, SLC25A44, FUT3, DMRTC1, KIAA0040, RPL22, SLC39A5, SMPD3,
EVPLL, H2BC1, PRDM10, OR10A5, TLR8, TMEM52B, MYO1G, CYP4A11, FYB1, NDUFAF7, KCND3, SCFD2, UPB1, CEP19, PDE7B, THEM5, C5orf52, UGT2B17, GDF10, SPG7, CRH, TRPT1, MMP15, TMEM213, CABCOCO1,
SLC12A3, ADAM18, PAX4, ZNF195, SCAP, PLA2G5, ARL14EPL, MUL1, ANKRD2, SIGLEC9, TMEM233, VAX2, PSKH2, HIC1, SERPINE1, CRYAB, ACSBG1, MRM1, CAMK2A, LTB, ZFP92, TAF6, DNAH1, C11orf86, FAM3D,
SLC38A8, AQP10, ATP6V0E1, GMNC, CAMP, CCNI2, DCTN2, CHRND, ANKRD30B, CFAP298, GJA3, RHOJ, SP100, SERHL2, DCAF4L1, BEAN1, MAGEB1, ADRA2A, SACK1A, UNC13C, SDHB, SIGLEC1, ARHGAP15, NEUROD2, ARSK,
TSSK6, SHE, MAP3K19, LY6G6C, CD79A, TMIGD1, CEBPE, NDUFB3, SOX18, HAS1, TAS2R19, FAIM2, LCNL1, SMCO1, ADCY4, NKX2-6, TMEM151A, LCN1, ADGRF5, ANXA10, HLF, OTOP2, PLEKHG7, WDR38, GPR149,
ZC3H12D, SRPK3, DUOX2, RPL39L, CLCNKA, PANO1, RNF208, THSD8, GPD1, PRR20G, PITX3, LRRC38, BTBD16, FAM240C, SERTM2, SYT14, SLC9A4, OTOR, HHEX, OSR2, QPCT, RSAD2, FOLR1, APOBEC1, CARD6,
TSHZ1, ZNF329, DSG3, PARP3, STARD6, PTCRA, FAHD2B, TAS2R50, SMPD1, NOL4L, GABRG1, ADORA2A, TMEM225B, OR14A16, TOP3A, LGALS3, OR2J1, CCDC126, LENEP, SHISA8, LHFPL6, ADAM20, ECM2, CYP2J2, ASIC4,
SPATA9, ANKRD1, LRRD1, SAA4, GATA3, GIPC3, GJB3, PPP1R3F, INAFM2, OPALIN, CAPN9, CCL27, CSF1R, FGFBP2, FASTKD2, ZNF582, VWC2, RCSD1, ZNF22, ZNF606, KLK7, GOLGA6A, TUBA3D, UPP2, TFPI,
UGT2B4, FOXR1, ALOXE3, ZBED6, H4C5, SYNGR4, CNPY3, RS1, SLC25A45, MEIG1, MAGEC3, LYZ, SP6, CST11, NPPB, PCDHGB5, KRT80, SPI1, SYCP2, CPB2, PHF8, AQP3, XKR3, ZP2, RFX6,
B4GALNT2, FAM228A, RUFY4, SLC31A2, MPC2, LYZL4, ADAM7, LILRB3, SLAMF6, SULT2A1, NPFF, CD163, SDC2, NSUN7, CRACR2A, PAN3, KLHL30, SAMHD1, VCX3A, LRRK2, AOC1, CD7, DNAAF1
